# LJP005 MCF7 3H-mitoxantrone-0.12

Organism: Homo sapiens
Source: Enrichr library LINCS L1000 Chem Pert
Set type: genes differentially expressed after treatment with a drug or compound
Resource: https://clue.io/

Up-regulated or higher (72):
KCTD12, SOX9, PERP, CXCL2, ID1, MT1X, ANOS1, SFTPB, CXCL1, BST2, CCL18, ASCL1, MSLN, TSC22D1, RAB13, CLU, NEK7, HNMT, LOXL2, FOSL1, NR3C1, ADAMDEC1, LUM, AGL, NEFH,
RFTN1, ATF3, MME, IFI27, PECR, IFI6, CHN1, TDO2, CFH, S100A7, NNMT, LAMP3, SPARC, CXCL3, RCAN1, CSRP2, APOE, YBX3, CD55, ENO1, TMEM100, APOLD1, GADD45A, RGCC, GJA1,
APOC1, TAGLN2, COCH, CDKN1A, PTGDS, AMIGO2, CCL19, CFB, CD52, DYRK3, SYBU, SCGB1D2, HOXB7, SESN1, SPARCL1, PEA15, C1orf54, HEY1, HERC6, HOXB6, DCN, C4BPA

Down-regulated or lower (58):
- FAS (Fas cell surface death receptor)
- STC2 (stanniocalcin 2)
- CREB3L2 (cAMP responsive element binding protein 3 like 2)
- PCP4 (Purkinje cell protein 4)
- SPIN1 (spindlin 1)
- THBS4 (thrombospondin 4)
- TRA2A (transformer 2 alpha homolog)
- PHACTR2 (phosphatase and actin regulator 2)
- NR2F2 (nuclear receptor subfamily 2 group F member 2)
- RHOV (ras homolog family member V)
- VCAN (versican)
- DCUN1D4 (defective in cullin neddylation 1 domain containing 4)
- NRIP1 (nuclear receptor interacting protein 1)
- MAP4K4 (mitogen-activated protein kinase kinase kinase kinase 4)
- OSBPL8 (oxysterol binding protein like 8)
- DHRS2 (dehydrogenase/reductase 2)
- CITED2 (Cbp/p300 interacting transactivator with ED-rich tail 2)
- ATM (ATM serine/threonine kinase)
- NR1D2 (nuclear receptor subfamily 1 group D member 2)
- TTC39A (tetratricopeptide repeat domain 39A)
- PTGER4 (prostaglandin E receptor 4)
- SETBP1 (SET binding protein 1)
- ASS1 (argininosuccinate synthase 1)
- KAT6B (lysine acetyltransferase 6B)
- CALD1 (caldesmon 1)
- SFRP1 (secreted frizzled related protein 1)
- SLC38A1 (solute carrier family 38 member 1)
- TRAK2 (trafficking kinesin protein 2)
- EIF4A1 (eukaryotic translation initiation factor 4A1)
- RPS4Y1 (ribosomal protein S4 Y-linked 1)
- TBC1D5 (TBC1 domain family member 5)
- MARCHF6 (membrane associated ring-CH-type finger 6)
- LPP (LIM domain containing preferred translocation partner in lipoma)
- FCGBP (Fc gamma binding protein)
- AKR1B10 (aldo-keto reductase family 1 member B10)
- FAM117A (family with sequence similarity 117 member A)
- PEG3 (paternally expressed 3)
- GLIPR1 (GLI pathogenesis related 1)
- CREB1 (cAMP responsive element binding protein 1)
- ZNF91 (zinc finger protein 91)
- S100P (S100 calcium binding protein P)
- SERTAD2 (SERTA domain containing 2)
- FNBP1 (formin binding protein 1)
- NPR3 (natriuretic peptide receptor 3)
- USP13 (ubiquitin specific peptidase 13)
- TTC3 (tetratricopeptide repeat domain 3)
- TFF1 (trefoil factor 1)
- GNAI1 (G protein subunit alpha i1)
- CNN1 (calponin 1)
- PDZK1 (PDZ domain containing 1)
- IGF1R (insulin like growth factor 1 receptor)
- GSE1 (Gse1 coiled-coil protein)
- DICER1 (dicer 1, ribonuclease III)
- PRDX2 (peroxiredoxin 2)
- RBP1 (retinol binding protein 1)
- CD24 (CD24 molecule)
- GTPBP8 (GTP binding protein 8)
- CRYAB (crystallin alpha B)
